Set: CPC006 OV7 6H-arachidonyl trifluoro-methyl ketone-80.0
Species: Homo sapiens
Database: Enrichr library LINCS L1000 Chem Pert
Set type: genes differentially expressed after treatment with a drug or compound
Resource: https://clue.io/

Up-regulated or higher (100):
PTK2B ATP6V0A1 HIGD2A UBE3B CLN3 VAMP4 P2RY2 HAUS5 EPB41L1 GOLGB1 DOCK6 IGHM MELK AKAP9 CDC14A NOS3 KCNMA1 C5 MYOZ1 TF SMG7-AS1 HERC6 FOXC2 SUB1 CHAF1B
ATP9B NUP93 ZNF329 PNLIPRP2 ALOX5AP ECPAS NALF2 TAF4 ATXN10 FEZ1 NREP PHGDH DDB2 EML3 POLD4 MAGEB2 RETREG2 OXA1L UBQLN2 RAB27A ICAM3 C11orf71 NPR2 CORO1A CCL25
TMEM97 ZNF586 CYLD HEATR1 PRCP MYBL2 MAP2K4 HSP90B1 AKAP8L BAP1 SLC27A3 PCDH7 GFAP CACNA1I EP300 IMPG1 NTRK2 UBE2C P2RY14 DBH HADHA ATP5MJ HIGD1B CRKL BTD
CORO2B CLEC16A AP3S2 DICER1 HEY1 DNAL4 ANKRD36BP2 APEH KIF5C AP2S1 APOE TP53BP1 GLRA3 DUSP6 AURKA ISOC1 BSPRY GRK6 MAP2K2 HSPH1 HAVCR1 IPO7 PREPL PLPBP DTNA

Down-regulated or lower (80):
ABCA5, ABCA6, ABCC6, ABCC8, ADAM28, AFM, AGTR1, ALDH3B1, ANAPC5, ANKRD46, APOC4, ARHGAP11A, ARHGAP28, ARHGAP35, ARID5B, ARTN, ASGR2, ASMT, ATP6V0A2, ATP6V1D, BAZ2A, BHLHE40, BRCA2, BTBD1, CALCRL,
CAPZA1, CASP3, CASQ2, CCL5, CHAT, CHKA, CHMP1B, CLCNKB, CNTNAP1, CTTN, DAG1, DCK, DDX18, DICER1, DUSP3, EDNRB, EFNA4, EHD2, EHMT1, FAM162A, FPGS, GABRA6, GAL, GPR135, GSDMD,
HFE, HMBS, HOOK2, IGFALS, IL6, LSR, NFIL3, NISCH, NUP133, PCNX4, POP4, PPP2R5A, PRPF18, RUVBL1, SGF29, TASOR2, TPSB2, XBP1, ZNF783, ZNF787, ZNF79, ZNF821, ZNF83, ZNF862, ZNHIT2,
ZNHIT3, ZNHIT6, ZSCAN12, ZSCAN16, ZYX
